Set: Liver RNA M20 Module (Royalblue) PMID26900923
Species: Homo sapiens
Database: Enrichr library HDSigDB Human 2021
Study: PMID:26900923
Set type: gene signatures collected for Huntington's disease research
Resource: https://www.hdinhd.org/

Genes (124):
NME5 TTLL10 SGPP2 BUB1B-PAK6 RASSF9 FUT2BP RASEF FOXJ1 RASL10A EPCAM VIL1 PLEKHS1 SEMA5A ITGB4 LRRC1 KCNK1 SCTR SCARA3 DAB1 AGRN PLCD3 SPINT1 TMEM45A SYNGR1 CFAP69
NIPAL2 TMEM229A PAK6 GIPC2 IGSF9 MACC1 PDZK1IP1 SHC2 LAMC2 P2RX6 RAP1GAP PKHD1 PPP2R2B LRRN1 PLET1 IGDCC4 CFTR FXYD3 DDIT4L ODAD1 CHST8 BICDL2 PITPNM3 KRT19 WDR72
DUSP18 FAM13C MTCL1 VEPH1 WNK2 ADAM33 UGT8 KCNE3 SPP1 SPHK1 ANXA13 TPPP ELOVL7 CLDN6 ANO9 FREM2 GPRC5B RAB27B CTNND2 CNKSR1 RAB25 SLC12A8 GRHL2 ST14 CD24
MTMR11 EPB41L4A KLF5 TSPAN8 KCNN4 BICC1 F2RL1 TRPM4 ENKUR EHF MAPK13 GAS6 CLDN8 CHRNB1 ME3 FUT2 SLC44A4 EGFLAM MYO5C ADAMTS16 SLC4A3 EPN3 THSD4 KLC3 ESRP1
DPYSL4 SH3BP4 AP1M2 SYT7 SLC5A1 KIF12 GABBR1 LAMC3 AHNAK CTTNBP2 ENAH KCNMA1 IL17RE GLIS2 DTNA CLDN7 MMP7 PRR15L CCDC198 MMP11 HKDC1 KCNAB1 BDKRB2 ILDR1
